Organism: Homo sapiens
Source: Harmonizome dataset CMAP Signatures of Differentially Expressed Genes for Small Molecules
Set type: small molecule perturbation
Association: gene-small molecule associations by differential expression of gene following small molecule perturbation
Measurement: gene expression by microarray

Increased expression (99):
ALCAM, STON1, AKAP7, PORCN, GM2A, EPHB4, MCM3AP, RFTN1, CLASP2, NUMA1, PCDH7, DNAJB12, DIAPH2, MAPRE3, RAB11B, EPS8L1, OPRM1, TIMP3, GRB7, NDST1, ARNT, GYG2, ZNF235, RRBP1, CEP250,
RASAL2, C19orf73, CNTNAP1, LSS, EMID1, CCNG2, LIMK1, SLC35D1, SPAM1, ARHGEF26, GJA4, ZNF804A, MXD4, NBR2, BBS9, IQCE, CAPN9, LAMP1, MAP1B, MED25, NFE2L3, NRSN2, ADM, ADAP2, PDPR,
EGFR, VCPIP1, CTNNA1, TRIM29, BIRC7, PLPP3, DZIP3, CYP1A1, FCER1A, ITGB4, BORCS6, RASSF2, ZFPL1, CA5B, LRP2, ARL15, VPS26C, LEPR, TNFRSF14, SCAPER, LPIN1, CFAP44, SFI1, H2AC13, CYP26A1,
ATP2A3, PGK1, CTNND2, HBEGF, DHRS9, SLC52A1, FBLN1, DNAH3, PADI3, RBM5, GK, IL17RC, CSNK1G1, XAF1, SIPA1L3, DOP1B, ASCL1, DUSP10, ZNF747, KCNMB3, ZFTRAF1, MST1L, MTMR1, ZNF250

Decreased expression (98):
- A1CF (APOBEC1 complementation factor)
- A2M (alpha-2-macroglobulin)
- ACBD4 (acyl-CoA binding domain containing 4)
- B3GNT3 (UDP-GlcNAc:betaGal beta-1,3-N-acetylglucosaminyltransferase 3)
- B3GNT4 (UDP-GlcNAc:betaGal beta-1,3-N-acetylglucosaminyltransferase 4)
- BAG4 (BAG cochaperone 4)
- BET1L (Bet1 golgi vesicular membrane trafficking protein like)
- BMP15 (bone morphogenetic protein 15)
- BRSK2 (BR serine/threonine kinase 2)
- CASS4 (Cas scaffold protein family member 4)
- CCL19 (C-C motif chemokine ligand 19)
- CLCN2 (chloride voltage-gated channel 2)
- CLTCL1 (clathrin heavy chain like 1)
- CPEB1 (cytoplasmic polyadenylation element binding protein 1)
- CUEDC1 (CUE domain containing 1)
- CXCL12 (C-X-C motif chemokine ligand 12)
- CYP11B1 (cytochrome P450 family 11 subfamily B member 1)
- DENND2B (DENN domain containing 2B)
- DLK2 (delta like non-canonical Notch ligand 2)
- DNA2 (DNA replication helicase/nuclease 2)
- DTX2 (deltex E3 ubiquitin ligase 2)
- EGR3 (early growth response 3)
- FAM110D (family with sequence similarity 110 member D)
- FAM135A (family with sequence similarity 135 member A)
- FBXL7 (F-box and leucine rich repeat protein 7)
- FGF8 (fibroblast growth factor 8)
- FHL2 (four and a half LIM domains 2)
- FLNC (filamin C)
- FOXC1 (forkhead box C1)
- FRAS1 (Fraser extracellular matrix complex subunit 1)
- FSTL3 (follistatin like 3)
- GATA4 (GATA binding protein 4)
- GDPD2 (glycerophosphodiester phosphodiesterase domain containing 2)
- GEMIN7 (gem nuclear organelle associated protein 7)
- GFI1 (growth factor independent 1 transcriptional repressor)
- GNG13 (G protein subunit gamma 13)
- GPT (glutamic--pyruvic transaminase)
- HS3ST3B1 (heparan sulfate-glucosamine 3-sulfotransferase 3B1)
- HSF4 (heat shock transcription factor 4)
- HTR1A (5-hydroxytryptamine receptor 1A)
- HTR1E (5-hydroxytryptamine receptor 1E)
- IER3 (immediate early response 3)
- IFNA17 (interferon alpha 17)
- IFNA21 (interferon alpha 21)
- IL13 (interleukin 13)
- KCNA6 (potassium voltage-gated channel subfamily A member 6)
- KDM8 (lysine demethylase 8 (putative))
- LIM2 (lens intrinsic membrane protein 2)
- LINC00652 (long independently transcribed non-coding RNA 652)
- LOXL3 (lysyl oxidase like 3)
- MBTD1 (mbt domain containing 1)
- MDM4 (MDM4 regulator of p53)
- MEGF8 (multiple EGF like domains 8)
- MINDY2 (MINDY lysine 48 deubiquitinase 2)
- MITF (melanocyte inducing transcription factor)
- MYC (MYC proto-oncogene, bHLH transcription factor)
- NOCT (nocturnin)
- NPY1R (neuropeptide Y receptor Y1)
- NRTN (neurturin)
- NXPH3 (neurexophilin 3)
- OPRPN (opiorphin prepropeptide)
- OR1D2 (olfactory receptor family 1 subfamily D member 2)
- OR3A3 (olfactory receptor family 3 subfamily A member 3)
- PCDHB6 (protocadherin beta 6)
- PDE12 (phosphodiesterase 12)
- PDE6B (phosphodiesterase 6B)
- PGR (progesterone receptor)
- PLG (plasminogen)
- PNPLA2 (patatin like domain 2, triacylglycerol lipase)
- POMT2 (protein O-mannosyltransferase 2)
- PRKG2 (protein kinase cGMP-dependent 2)
- PRRG4 (proline rich and Gla domain 4)
- PRSS2 (serine protease 2)
- PYCR3 (pyrroline-5-carboxylate reductase 3)
- RAI14 (retinoic acid induced 14)
- RASGRP1 (RAS guanyl releasing protein 1)
- RCL1 (RNA terminal phosphate cyclase like 1)
- SEC14L2 (SEC14 like lipid binding 2)
- SERPINA7 (serpin family A member 7)
- SETD1A (SET domain containing 1A, histone lysine methyltransferase)
- SGK1 (serum/glucocorticoid regulated kinase 1)
- SMAD7 (SMAD family member 7)
- SND1-IT1 (SND1 intronic transcript 1)
- STAB2 (stabilin 2)
- STC2 (stanniocalcin 2)
- TCP10L3 (t-complex 10 like 3 (pseudogene))
- TFAP4 (transcription factor AP-4)
- TH (tyrosine hydroxylase)
- TMEM8B (transmembrane protein 8B)
- TNFRSF13B (TNF receptor superfamily member 13B)
- TNNI3 (troponin I3, cardiac type)
- TRDMT1 (tRNA aspartic acid methyltransferase 1)
- TSKU (tsukushi, small leucine rich proteoglycan)
- TYRP1 (tyrosinase related protein 1)
- VGF (VGF nerve growth factor inducible)
- ZBTB6 (zinc finger and BTB domain containing 6)
- ZDHHC14 (zDHHC palmitoyltransferase 14)
- ZNF205 (zinc finger protein 205)

Set: fulvestrant-7534
